Organism: Mus musculus
Source: Enrichr library Gene Perturbations from GEO
Set type: genes differentially expressed after knockdown, knockout, mutation or overexpression of the named gene
Resource: http://www.ncbi.nlm.nih.gov/geo/

Up-regulated or higher (453):
Aadac, Abcd3, Acadm, Acly, Acsl1, Acsl5, Actg1, Adh1, Adk, Afm, Agt, Agxt, Ahsg, Alad, Aldh3a2, Aldh9a1, Anapc5, Ang, Apcs, Apoa4, Apoa5, Apoc2, Apoc4, Apof, Apoh,
Apom, Arfgap2, Tat, Atf4, Atf5, Atp5f1c, Atp5f1e, Atp5pf, Atp5po, Atp6v1g1, BC004004, Bhmt, Bhmt2, Bsg, Bud31, C4a, Ca5a, Ca8, Calm2, Ccl9, Cct4, Cct7, Cct8, Cd164, Cd1d1,
Cd1d2, Cdo1, Cebpa, Ces1c, Cfh, Cfhr1, Cfhr2, Cfi, Chchd10, Cideb, Clec4f, Cltc, Cmbl, Cnbp, Cnn3, Cnpy2, Cog6, Col18a1, Copa, Cops6, Cox17, Cox7a2, Cp, Cps1, Cs,
Csad, Cst3, Ctnnb1, Ctsh, Ctsl, Cyb5r3, Cyc1, Cyp17a1, Cyp2a12, Cyp2a5, Cyp2b13, Cyp2b9, Cyp2c38, Cyp2c39, Cyp2c50, Cyp2c67, Cyp2c70, Cyp3a11, Cyp4a10, Cyp4a14, Dbi, Dct, Ddt, Dhrsx, Dmgdh,
Dnaja1, Dnaja3, Dpm3, Dscaml1, Dsg2, Dvl1, Dynll1, Ebp, Ece1, Ech1, Echs1, Eci2, Eef2, Ehhadh, Ei24, Eif2s3x, Eif3c, Eif4a2, Elob, Elovl2, Elovl5, Elovl6, Errfi1, Etfa, Etfb,
Etfdh, F10, F13b, F2, F5, F7, Fabp2, Fabp5, Fads1, Fasn, Fbp1, Fdft1, Fdps, Fga, Fgb, Fgg, Fggy, Fkbp2, Fkbp4, Fmo1, Fmo3, Fpgs, Fxyd1, G6pc1, Gabarap,
Gamt, Gcsh, Gjb1, Gjb2, Gldc, Glud1, Gm10845, Gm11353, Gm11847, Gm15772, GM19558, Gm6570, Gnai3, Gnmt, Gpam, Gstk1, Gstt1, Gstt2, Gstz1, H2-D1, H2-K2, H2-Q10, H2-Q2, H2-Q7, H2af-ps2,
H3c14, H3f3a, H3f3b, Hadh, Hadhb, Hagh, Hal, Hamp, Hao2, Hbs1l, Hc, Hdgf, Herpud1, Hgfac, Hibadh, Hint1, Hk1, Hmgcs1, Hmgcs2, Hmgn1, Hpgd, Hpn, Hsd11b1, Hsd17b2, Hsd3b7,
Hsp90ab1, Hsp90b1, Hspa5, Hspa8, Hspa9, Hspd1, Hspe1, Idh1, Idi1, Ifitm3, Igf1, Igfals, Igfbp2, Igkc, Igkv6-23, Inhca, Inmt, Itgb1, Itih1, Itih2, Itih3, Itih4, Jtb, Klkb1, Lamp2,
Lcat, Ldha, Dld, Ldlr, Lect2, Lgals9, Lifr, Lipc, LOC100504882, Lpin1, Lsr, Lss, Manf, MARC2, Mbl2, Mcfd2, Mdh2, Mia2, Morf4l1, Mpc2, Mrfap1, Mrpl24, Mrpl51, Mrpl52, Mrps34,
Msmo1, Mst1, Mt1, Mt2, Mtch2, Naxe, Ndfip1, Ndrg2, Ndufa11, Ndufa13, Ndufa2, Ndufa7, Ndufa9, Ndufb10, Ndufb11, Ndufb3, Ndufb5, Ndufb8, Ndufb9, Ndufc1, Ndufs5, Ndufs6, Ndufv1, Nit2, Npm1,
Nsdhl, Oaz1-ps, Papss2, Pcbd1, Pcbp1, Pck1, Pcyox1, Pcyt2, Pdcd4, Pdhb, Pemt, Pgk1, Phb2, Plg, Pnp, Pomp, Pon1, Ppa1, Ppdpf, Ppia, Ppp2r5a, Prdx1, Prdx3, Prdx4, Prlr,
Psen2, Psma2, Psma3, Psma4, Psma5, Psma6, Psma7, Psmb3, Psmb4, Psmb6, Psmc2, Psmc6, Psmd1, Psmd4, Psmd6, Pter, Ptma, Ptms, Ptp4a1, Pttg1ip, Pzp2, Qdpr, Rab9, Rac1, Rack1,
Rad51b, Rarres2, Rbbp7, Rbp1, Rdh11, Rdh7, Retreg1, Rgn, Rnasek, Rnf10, Rnf141, Rnf149, Rpl10, Rpl10a, Rpl13, Rpl18, Rpl19, Rpl21, Rpl22l1, Rpl23a, Rpl27a, Rpl27a-ps4, Rpl28, Rpl3, Rpl36,
Rpl37, Rpl37a, Rpl41, Rpl5, Rpl6, Rpl7, Rpl7a, Rplp1, Rps10, Rps11, Rps15a, Rps16-ps2, Rps17, Rps18-ps6, Rps19, Rps23, Rps26, Rps27a, Rps28, Rps3, Rps3a1, Rps4x, Rps5, Rps6, Rps7,
Rpsa-ps10, Rrbp1, Rsrp1, Rtn4, Rtraf, Samm50, Sar1a, Saraf, Sc5d, Scarb1, Scd1, Sdhc, Sdhd, Sec11a, Sec14l2, Selenot, Sem1, Serinc3, Serpina10, Serpina3c, Serpina3m, Serpina3n, Serpina6, Serpinc1, Serpind1,
Serpinf2, Sft2d1, Sigmar1, Skp1, Slc10a1, Slc22a28, Slc22a30, Slc25a15, Slc25a20, Slc27a2, Slc29a1, Slc2a2, Slc38a4, Snrk, Snrpd2, Snx3, Sod1, Sptssa, Sqle, Sqor, Srebf1, St3gal5, Suclg1, Suclg2, Sult2a2,
Sult3a1, Sumo3, Svil, Thrsp, Timm13, Timm23, Tm7sf2, Tomm7, Tpi1, Tpt1, Trir, Tst, Tuba1a, Tuba1b, Tuba1c, Tubb2a, Txn1, Ubl5, Ubxn1, Upp2, Uqcr11, Uqcrb, Uqcrh, Vkorc1, Vps28,
Vtn, Ybx1, Zwint

Down-regulated or lower (147):
Abcc3, Abcg2, Acaa1a, Acaa1b, Acaa2, Acp5, AI506816, Akr1a1, Akr7a5, Alas1, Alas2, Alb, Aldh1a1, Aldh1a7, Aldh2, Aldh7a1, Aldob, Ambp, Aox1, Apoa1, Apob, Apoc1, Apoe, Atp6v0e2, Azgp1,
B2m, C4bp, C9, Ca3, Cd59a, Ces1d, Ces1g, Ces3a, Chpt1, Clu, Comt, Cox6a1, Creg1, Cstb, Scp2, Ctsz, Cxcl1, Cxcl13, Cyb5a, Cyp1a2, Cyp2d10, Cyp2d12, Cyp2e1, Cyp2f2, Cyp3a16,
Cyp4a12b, Cyp4v3, Cyp7b1, Dio1, Dnaaf10, Enpp2, Ephx1, Ephx2, Etfbkmt, Fabp1, Fmo5, Ftl1-ps2, G0s2, Gc, Gcdh, Gdpd3, GM19491, Gnas, Grina, Gsta3, Gstm1, Gstm3, Gstp1, H2bc4, Hba-a1,
Hba-a2, Hbb-b1, Hbb-b2, Hp, Hpx, Hsd17b10, Hsd3b2, Hsd3b5, Id2, Ifi27, Itm2b, Keg1, Kng1, Lamp1, Lcn2, Lgals1, LOC100048884, Ly6c1, Ly6e, Lyz2, Man2a1, Marco, Mgst1, Mpeg1, Mug1,
Mug2, Mug3-ps, Mup3, Mup4, Mup5, Mup7, Nfe2l2, Nfkbia, Nr1h4, Hrg, Orm2, Park7, Pdxk, Pgrmc1, Phlda1, Phyh, Pigr, Plin2, Plk3, Reep6, Rnase4, Saa2, Saa3, Selenbp1, Serpina12,
Serpina1a, Serpina1b, Serpina1c, Serpina1e, Serping1, Slc22a1, Mup1, Slc25a47, Tdo2, Tef, Tmem176a, Tmem176b, Tmem205, Tsku, Ubc, Ubd, Ugdh, Ugt2b5, Uox, Uqcrc2, Usp2, Wfdc21

Gene set: Nfe2l2 knock-out (female) mouse GSE867 sample 1363
Study: GSE867
